BRD-K34092021_-666_A375_6.0_h_10.0_um
Homo sapiens, Harmonizome dataset LINCS L1000 CMAP Signatures of Differentially Expressed Genes for Small Molecules

Set type: small molecule perturbation
Association: gene-small molecule associations by differential expression of gene following small molecule perturbation
Measurement: gene expression by L1000 assay

Increased expression (12):
1060P11.3 CYP1B1 FTH1 GLRX HBD HERPUD1 HMOX1 HSPA1A HSPA6 KRT7 PLIN2 SLC2A3

Decreased expression (8):
HTRA1 PLS3 HPGD SPINK1 TPSB2 GLUL S100A2 IFIT1
